Set: gefitinib GSE48652 mcf7:270
Species: Homo sapiens
Database: Enrichr library MCF7 Perturbations from GEO
Study: GSE48652
Set type: genes differentially expressed in MCF7 cells after a perturbation
Resource: http://www.ncbi.nlm.nih.gov/geo/

Up-regulated or higher (330):
ABCA2, ACTB, ADCY1, AGRN, AKR1C3, ALCAM, ALDOA, AMZ2, ANAPC5, ANP32B, APEX1, APMAP, APOD, ATOX1, ATP5F1A, ATP5F1C, ATP5F1E, ATP5F1EP2, ATP5PO, ATP6V0E1, ATP6V1B1, ATP6V1D, ATRAID, BCAP31, BCAS1,
BCAS3, BEX3, BLOC1S1, BOD1, BRI3, BTF3, BUD31, C12orf57, CA2, CALM1, CAMK2N1, CAP1, CAPN9, CAV1, CCNI, CCT8, CDC25B, CDC42BPB, CDH1, CDIPT, CDK5RAP3, CDKN1A, CFDP1, CHCHD2, CIRBP,
CITED4, CLIC1, CLIC3, COPS5, COPZ1, COX4I1, COX6A1, COX7A2L, COX8A, CRIP2, CSNK2B, CST3, CTSD, CXXC5, DAD1, DAZAP2, DBI, DCAF7, DCTN5, DDIT4, DDX1, DDX39B, DDX5, DNAJB6, DSTN,
DUSP19, DYNLL1, DYNLT1, ECH1, EDF1, EEF1A1, EEF1D, EEF1G, EFHD1, EFNA1, EIF3H, EIF4B, ENY2, EPB41L4A-AS1, ERAP2, ESYT2, ETFA, F2R, FAU, FBP1, FBXL16, FIS1, FLNB, FOS, FTL,
GDPD3, GLO1, GPX4, GRINA, GSTK1, GUK1, H1-0, H1-10, H2AC18, H2AC19, H2AC20, H2AJ, H2BC21, H2BC5, H3-3A, H3-3B, H3-5, H4C3, HINT1, HNRNPA1P33, HSP90AB1, HSPA1A, HSPA8, IFITM3, IFT38,
IGBP1, IGFBP4, ILF2, IMP3, INO80E, IRF2BPL, ISOC1, ITPK1-AS1, JTB, JUND, KCNH6, KDM5B, KPNA6, KRT19, KRT8, LAGE3, LAMTOR4, LARP4B, LITAF, LOC644936, LRRFIP1, LSM2, LSM3, LTAP1, LY6E,
LYPD6, LYPD6B, MAFB, MAP1LC3B, MAPK3, MB21D2, MDH1, METAP2, MKRN1, MLF2, MRFAP1, MRPL21, MRPS24, MT2A, MTCH1, MTMR4, MYL12B, MYL6, NDUFA13, NDUFA2, NDUFA3, NDUFAB1, NDUFB7, NDUFS5, NDUFV2,
NFE2L1, NME1-NME2, NOP53, NOSIP, NQO1, NRDC, NRIP1, NUP85, PABPC1, PACS1, PARK7, PCMTD2, PEBP1, PFDN5, PGD, PHGDH, PHPT1, POLE3, POLE4, POLR2A, POLR2G, POTEF, PPDPF, PRDX1, PRDX5,
PRPF3, PRPF8, PRR15L, PSMB2, PSMB5, PSMB6, PSMB7, PSMC2, PSMD6, PSMD7, PSME1, PSME2, PTMS, RAB22A, RAB5B, RABGAP1, RAD51C, RAMP3, RAN, RBM5, RHOC, RNASEK, RPL10A, RPL11, RPL12,
RPL13A, RPL13AP20, RPL13AP5, RPL13AP6, RPL15, RPL17, RPL19, RPL22, RPL24, RPL27, RPL27A, RPL30, RPL35, RPL35A, RPL36, RPL36AL, RPL39, RPL4, RPL41, RPL5, RPL7A, RPLP0, RPLP1, RPS11, RPS13,
RPS16, RPS2, RPS24, RPS25, RPS27, RPS27A, RPS29, RPS3, RPS3A, RPS5, RPS9, RPSA, RSL1D1, RXRA, S100P, SARAF, SEC61B, SELENBP1, SET, SF3A2, SF3B5, SFN, SH3GLB2, SKIC8, SLC25A1,
SLC25A6, SLC35E2B, SLC38A1, SLC7A5P2, SNHG7, SOCS2, SOX3, SPCS1, SQSTM1, STARD10, STOM, SUPT4H1, SURF1, SURF4, TACSTD2, TAGLN2, TBX2, TERF2IP, THEM6, TKT, TM7SF2, TMBIM6, TMCO1, TMED3, TMEM147,
TMEM219, TMSB4X, TOMM7, TOP2B, TPD52L1, TRMT5, TSEN34, TUFM, TUFT1, TUG1, TXNIP, UBA52, UBB, UBC, UBP1, UCP2, ULK1, UQCRFS1, VDAC1, VPS28, WBP2, WDR6, YPEL3, YWHAE, ZDHHC7,
ZFAS1, ZMAT2, ZMAT3, ZNF185, ZNF549

Down-regulated or lower (270):
ABCC3 ACTG1 AGO2 AHR AIRE AKR1D1 ALDH9A1 ALKBH5 ALPP AOC4P ATIC ATP5F1B ATP6AP1 ATP6V1A AURKAIP1 B2M BASP1 BCYRN1 BHLHE40 BMP7 BNIP3 BRAT1 BRD2 BTG1 C21orf58
C2orf69 CADM1 CALM3 CCND1 CDAN1 CDC37 CDK2AP1 CDK7 CEBPB CELSR2 CEP15 CERS2 CFAP418 CHSY1 CNIH4 COPB1 COX6C CPE CRABP2 CRKL CUEDC1 CYBA CYP26B1 DAPP1 DHCR24
DHCR7 DHX15 DMC1 DNAJA1 DNAJB11 DNAJC28 DNMT1 EEF1A2 EEF2 EGR1 EIF1 ELP2 EMD EPCAM ERH ERRFI1 EVL FAM177A1 FAM50A FARSB FASN FDPS FKTN FOXA1 FOXC1
GABPB2 GAPDH GATAD2A GJC1 GOLGA6L6 GSPT1 GTPBP4 HACD2 HDDC2 HEBP2 HMGCR HMGCS1 HNRNPA2B1 HNRNPAB HNRNPD HPRT1 HSP90B1 HSPB1 HSPE1 HSPH1 IGFBP5 IL10 IL18 INIP INPP4B
IRX3 ISG20 ITGB5 ITPR3 KDELR1 KPNB1 KRT80 KTN1 LAMA5 LDHA LILRB1 LILRB3 LOC729603 LRRC37BP1 LRRC74BNL LTBR MAP3K1 MCM3 MCM6 MCM8 MDH2 MGP MIF NAA20 NBDY
NBPF9 NCOA4 NDUFA1 NDUFB5 NDUFS8 NME1 NPIPB3 NUCB2 OAZ1 OCIAD1 ORC6 P4HB PABPC4 PAXIP1-DT PCBP1 PCBP2 PDCD6 PDCD7 PDE4C PDXDC1 PERP PFKP PFN1 PGRMC1 PIEZO1
PNPT1 POLR2H POM121C PPA2 PPP2R1A PRSS23 PRXL2A PSAP PSMB1 PSMC5 RAB10 RACK1 RAMP2-AS1 RANGAP1 RASSF7 RCC2 RHBDD2 RHEB RHPN2 RN7SL1 RNA18S5 RNA28S5 ROCK2 RPL18 RPL18A
RPL23 RPL3 RPL31 RPL7L1 RPL8 RPLP2 RPN1 RPS14 RPS15 RPS15A RPS18 RPS19 RPS20 RPS28 RPS6KB1 S100A10 S100A11 S100A6 SCD SDF2L1 SDHAF2 SEC61A1 SEMA3C SEPTIN9 SERPINA3
SERTAD1 SF3B4 SGSM2 SHCBP1 SHISA2 SHISA5 SLC16A12 SLC1A5 SLC25A51 SLC38A2 SLC39A6 SLC44A4 SLC52A2 SLC71A3P SMAD3 SMIM14 SNHG6 SNX3 SOD1 SPINT2 SPTSSB SQLE SRRM2 SRRT SRSF4
STC1 SUMO3 SYTL2 TCAF1 TCEAL3 TFF3 TFRC THOC7 TIMP1 TMA7 TMED2 TMED9 TMEM14B TMEM205 TMEM43 TNFRSF12A TNFRSF21 TOMM40 TOMM6 TRA2B TRAM1 TRRAP TUBA1A TUBA1B TXNDC5
UBE2M UGDH UPK3BL1 UQCRQ VAMP8 VMP1 WASHC1 XBP1 XPNPEP3 YBX3 YTHDF1 ZDHHC8 ZFP36 ZNF217 ZNF428 ZNF430 ZNF486 ZNF674 ZNF738 ZNF876P
